Organism: Homo sapiens
Source: Harmonizome dataset Tahoe Therapeutics Tahoe 100M Perturbation Atlas
Set type: drug perturbation
Association: gene-drug perturbation associations by differential expression of gene following drug perturbation
Measurement: gene expression by RNA-seq

Increased expression (100):
- PABPC1 (poly(A) binding protein cytoplasmic 1)
- HSP90AB1 (heat shock protein 90 alpha family class B member 1)
- POTEF (POTE ankyrin domain family member F)
- TSC22D2 (TSC22 domain family member 2)
- PCBP2 (poly(rC) binding protein 2)
- APLP2 (amyloid beta precursor like protein 2)
- NPM1 (nucleophosmin 1)
- HNRNPA1 (heterogeneous nuclear ribonucleoprotein A1)
- HSP90AA1 (heat shock protein 90 alpha family class A member 1)
- FXR1 (FMR1 autosomal homolog 1)
- NAMPT (nicotinamide phosphoribosyltransferase)
- GRB10 (growth factor receptor bound protein 10)
- HNRNPC (heterogeneous nuclear ribonucleoprotein C)
- LDHA (lactate dehydrogenase A)
- HNRNPU (heterogeneous nuclear ribonucleoprotein U)
- VEGFA (vascular endothelial growth factor A)
- CTNNB1 (catenin beta 1)
- RHOA (ras homolog family member A)
- HNRNPA2B1 (heterogeneous nuclear ribonucleoprotein A2/B1)
- EIF4G1 (eukaryotic translation initiation factor 4 gamma 1)
- TPM3 (tropomyosin 3)
- UBA6 (ubiquitin like modifier activating enzyme 6)
- MYH9 (myosin heavy chain 9)
- EIF4G2 (eukaryotic translation initiation factor 4 gamma 2)
- MSN (moesin)
- DYRK1A (dual specificity tyrosine phosphorylation regulated kinase 1A)
- FAM13A (family with sequence similarity 13 member A)
- PTK2 (protein tyrosine kinase 2)
- EZR (ezrin)
- SET (SET nuclear proto-oncogene)
- DSTN (destrin, actin depolymerizing factor)
- ZNF292 (zinc finger protein 292)
- PPP1R15A (protein phosphatase 1 regulatory subunit 15A)
- BHLHE40 (basic helix-loop-helix family member e40)
- RNF145 (ring finger protein 145)
- HSPD1 (heat shock protein family D (Hsp60) member 1)
- IGFBP3 (insulin like growth factor binding protein 3)
- ZFP36L1 (ZFP36 like 1 zinc finger CCCH-type)
- NUP58 (nucleoporin 58)
- RPS2 (ribosomal protein S2)
- HILPDA (hypoxia inducible lipid droplet associated)
- DHX15 (DEAH-box helicase 15)
- TMBIM6 (transmembrane BAX inhibitor motif containing 6)
- CCNL1 (cyclin L1)
- FNDC3B (fibronectin type III domain containing 3B)
- KMT2E (lysine methyltransferase 2E (inactive))
- SLC2A3 (solute carrier family 2 member 3)
- MXD1 (MAX dimerization protein 1)
- CANX (calnexin)
- RLF (RLF zinc finger)
- ASPH (aspartate beta-hydroxylase)
- BNIP3L (BCL2 interacting protein 3 like)
- UBR5 (ubiquitin protein ligase E3 component n-recognin 5)
- PDLIM5 (PDZ and LIM domain 5)
- SSBP2 (single stranded DNA binding protein 2)
- YBX1 (Y-box binding protein 1)
- HNRNPDL (heterogeneous nuclear ribonucleoprotein D like)
- ADAM9 (ADAM metallopeptidase domain 9)
- ANXA5 (annexin A5)
- TOP1 (DNA topoisomerase I)
- RYBP (RING1 and YY1 binding protein)
- RCOR1 (REST corepressor 1)
- SFPQ (splicing factor proline and glutamine rich)
- G3BP2 (G3BP stress granule assembly factor 2)
- CD46 (CD46 molecule)
- PEG10 (paternally expressed 10)
- COPA (coat protein complex I subunit alpha)
- ARRDC3 (arrestin domain containing 3)
- LIMCH1 (LIM and calponin homology domains 1)
- RBM39 (RNA binding motif protein 39)
- SPTBN1 (spectrin beta, non-erythrocytic 1)
- MKLN1 (muskelin 1)
- PUM1 (pumilio RNA binding family member 1)
- MAP4K4 (mitogen-activated protein kinase kinase kinase kinase 4)
- MBNL1 (muscleblind like splicing regulator 1)
- BTAF1 (B-TFIID TATA-box binding protein associated factor 1)
- CLIP4 (CAP-Gly domain containing linker protein family member 4)
- SMG7 (SMG7 nonsense mediated mRNA decay factor)
- IRF6 (interferon regulatory factor 6)
- FOS (Fos proto-oncogene, AP-1 transcription factor subunit)
- DNAJC5 (DnaJ heat shock protein family (Hsp40) member C5)
- HELZ (helicase with zinc finger)
- PAPOLA (poly(A) polymerase alpha)
- MIER1 (MIER1 transcriptional regulator)
- HSPA9 (heat shock protein family A (Hsp70) member 9)
- TMEM39A (transmembrane protein 39A)
- WDR43 (WD repeat domain 43)
- AREG (amphiregulin)
- BRD2 (bromodomain containing 2)
- NFKBIA (NFKB inhibitor alpha)
- USP3 (ubiquitin specific peptidase 3)
- USP9X (ubiquitin specific peptidase 9 X-linked)
- KDM6A (lysine demethylase 6A)
- KDM5B (lysine demethylase 5B)
- HNRNPM (heterogeneous nuclear ribonucleoprotein M)
- RIOK3 (RIO kinase 3)
- CCND1 (cyclin D1)
- QKI (QKI, KH domain containing RNA binding)
- HDGF (heparin binding growth factor)
- SEC24A (SEC24 homolog A, COPII component)

Decreased expression (100):
GAPDH, FTL, ACTG1, TMSB10, TPT1, ITGA2, NDRG1, RPLP1, HSPA5, RPL34, S100A10, RPS23, RPL35A, FN1, RPLP2, MT2A, RPL8, IFI6, LAMB3, RPL23, S100A6, FBXO32, RPS29, IFI27, HLA-B,
RPS8, VIM, RPL32, ISG15, LMO7, EIF1, UBC, RPS19, UPP1, RPL9, RPS13, HSP90B1, RPS6, PARP14, PTMA, TM4SF1, MDK, AHNAK, RPS21, RPS15, RPL31, RPL12, RPS14, EXT1, CDCP1,
CSTB, HNRNPH1, RPS27A, COXFA4L3, HLA-A, S100A9, LAMC2, IFITM3, RPL38, RPL30, IFI16, TUBB4B, RPS24, RPL19, CCNI, TMSB4X, RPL28, HMGA1, RPS11, IFITM1, CTNND1, RPS27, DSG2, BASP1, RAB11FIP1,
NPC2, KRT8, RACK1, RPS16, RPS10, RPS5, UQCRB, RNF19A, SERPINB1, AP3B1, RPL5, ARHGAP5, PLAUR, VGLL3, WSB1, MYO1E, RPL36AL, NIPBL, CTSB, RPL37, SH3KBP1, RPL36, EEF1D, NDFIP1, SDC4

Set: Neratinib_NCI-H2347
Neratinib perturbation in NCI-H2347 cell line (Tahoe Therapeutics)
